SORD
Homo sapiens, Harmonizome dataset LINCS L1000 CMAP CRISPR Knockout Consensus Signatures

sorbitol dehydrogenase. Sorbitol dehydrogenase (SORD; EC 1.1.1.14) catalyzes the interconversion of polyols and their corresponding ketoses, and together with aldose reductase (ALDR1; MIM 103880), makes up the sorbitol pathway that is believed to play an important role in the development of diabetic complications (summarized by Carr and Markham, 1995 [PubMed 8535074]). The first reaction of the pathway (also called the polyol pathway) is the reduction of glucose to sorbitol by ALDR1 with NADPH as the cofactor. SORD then oxidizes the sorbitol to fructose using NAD(+) cofactor.[supplied by OMIM, Jul 2010] (NCBI Entrez Gene Database, 6652)

Link: https://ncbi.nlm.nih.gov/gene/6652
Set type: gene perturbation
Association: gene-gene associations by differential expression of gene A following perturbation of gene B
Measurement: gene expression by L1000 assay

Increased expression (240):
SSBP2, AKAP8, CA2, C1QA, MGP, DNAJA3, RTN2, CD320, C1QB, LIMCH1, TNNT1, BGN, GNA11, A2M, FTH1, CYP4B1, EML3, SPRED2, TGFBI, HMGCS1, DLK1, CXCL13, HSPA1A, ANPEP, BASP1,
TGFB1, CHI3L1, COL6A2, EMP3, GOLM1, CDC20, NES, MT1E, COCH, ADGRF5, LY6E, RAPSN, PFN2, PDGFD, TIMM22, PCP4, CLU, TIMP1, CXCL14, ADGRG2, FGFR3, CALCA, PTN, RTN1, SLIT2,
TPSAB1, KLK3, DEGS1, SFTPB, PPP1R3C, MMP7, PEG10, RELB, SFTPD, CACNA2D2, PFKM, ZBTB20, NKX3-1, SFTPC, ZBTB16, MBOAT7, BCHE, SPRY4, RNASE1, GAREM1, RAPGEF2, WDTC1, PDGFC, HMGCS2, ABCA3,
DYNLL1, PMP22, DHCR24, LRRC17, LBH, TRIO, SOD3, UBE2S, NGFR, GPNMB, MAZ, SYNM, SLC26A3, NETO2, CDH2, G6PD, KLK2, ALOX5, CXCL9, RHBDF1, SLC75A1, BCAT2, IFI6, PKIA, STEAP3,
ID1, MT1G, GRIA2, FGG, RAB8A, PCDH17, MT1X, ELN, IDO1, PKM, TLE2, SH3BGRL, QPCT, SFTPA2, KCND3, TSPO, FRZB, VCAM1, GSPT2, MB, ENPP2, MAGEA3, TMEM158, KIF1A, MMP2,
DIPK1A, COL1A2, TENM1, FUCA1, TLCD3A, WDR7, COL6A1, SUB1, PTP4A3, ACP5, EMP2, FASN, LCP1, HSD17B2, CBS, TUBA4A, TYMP, CCL19, ABHD2, EHD2, LPCAT1, SLC22A4, PLAGL1, CDKN1B, PLK2,
LTF, RBPMS, TNS1, LYPD1, MGRN1, PLXND1, FBN2, HIC2, CYP2B6, STUB1, NKX2-1, SDC3, CYBRD1, PTGS2, PDLIM7, GAS1, VWF, TLE4, AQP3, FBXW12, LTBP2, TMX4, COPS7A, EHD3, FKBP11,
SMARCC2, RGL1, LSM5, MLF2, CCL21, ABAT, LDOC1, ADAMDEC1, CADM1, CNOT7, GUSB, GUCY1A1, P3H2, TNNI2, PLK1, UROD, SEMA5A, STAB1, WWC3, DPYSL3, SELENOP, MAOA, STK26, RHOBTB2, GALNT1,
SPON2, TENT4A, THBS4, CCND1, NACC2, GATA2, ACADVL, PSMD2, BRD4, EMILIN1, PMEPA1, TIMM17B, PRDX2, LOXL2, SIDT2, CLIC2, ZBTB18, GALNT2, TMEM87A, SRD5A1, NPTX2, FIS1, MYBPC1, PDLIM4, CALCB,
ABCC4, OSBPL10, SPRY2, RHOBTB3, SV2C, SEMA4C, CERK, IFI30, MN1, SLC7A5, DSE, SMAD7, IGFBP2, DRAP1, IGSF3

Decreased expression (233):
SCGB2A1, TACSTD2, RRAGA, BPHL, CHAC1, THBS1, S100A9, CXADR, CDH1, SERPINB2, CEMIP, EPCAM, LCN2, AKR1C3, SCGB1D2, CAMK2N1, CSTA, GRAMD2B, KLF4, CNPY3, TSPAN8, EMX2, CXCL8, MAL, PCNA,
CST1, SCGB2A2, NVL, MAP7, NMD3, SCD5, VNN1, ALDOB, SNAP25, DSP, NHERF1, S100A8, IVNS1ABP, CHST15, DEFB1, NPIPB3, PAK1, RNASET2, ELF3, MXRA5, EVI2A, KLK10, S100P, GASK1B, CEACAM1,
B3GNT2, RAB25, RNF128, CLEC2B, RARRES1, CALB1, GJA1, PCK1, ADM, OPHN1, PTBP3, CRIP1, SRPX2, GDI2, TCN1, ADAMTS5, TESC, SORD, MSLN, HSP90AA1, ADA, SCNN1A, FERMT1, GNA13, HTR2B,
AKR1B10, MYRF, ESRP1, HOXB2, RAB11FIP1, FYB1, FAM171A1, MICB, NRN1, DKK1, SERPINA5, SLC12A2, MFAP5, CCL14, XIC, TGFBR2, PI3, TUBB2A, ANXA3, SCEL, CPD, PDZK1, S100A7, DNAJA1, THBS2,
DHRS9, CEACAM5, STEAP1, HSD11B2, CHP1, BMP7, GATM, KRCC1, KLF6, HOXB7, MPDZ, DEPTOR, CNIH4, ALDH1A3, GPR37, TANK, TMOD3, MAP1LC3B, PRNP, CITED2, CLC, GATA6, EXOC5, TSPAN1, LY6D,
MYO1B, ISG20, LGALS4, SI, MGAM, GABRP, CTSG, RGS10, PCDH9, EFHD1, PSAT1, ANKS1B, DAZAP2, KRT19, CLDN8, SERPINB1, AZIN1, SET, BLNK, RAB4A, WFDC1, ACKR3, FILIP1L, TRAM1, F2RL1,
NEBL, CCNB1IP1, CFI, EHF, ABHD17B, CHGB, ANXA1, ATG5, GOLT1B, MTARC1, SFRP4, UGT2B15, IPO13, DCUN1D4, C7, AOC1, MPO, TPM4, SNHG32, GALNT12, ATXN1, RB1, BHLHE41, TMPRSS4, PPP6C,
FZD6, OAT, S100A10, RCAN1, PLLP, TMEM230, ADAM10, PERP, NFYA, LCK, CLNS1A, KLK11, HEBP2, CLDND1, APOD, CXCL1, MOXD1, CD55, ADH1B, ERBB3, KLK6, HSPD1, NNT, LPXN, BAALC,
CALD1, PREPL, GUSBP3, HERPUD1, HOXB6, CDC42, DNTT, GMDS, RNASE2, HSPA2, ELL2, RPS5, GREB1, NCK1, ADD3, PRKCQ, MCL1, VLDLR, NREP, HOXC6, ADH1C, STOM, GPM6B, HOMER2, DUSP1,
ETNPPL, VCAN, MEIS1, NPR3, MARCHF7, AMACR, CLDN10, AOPEP
